Gene list: HCN2
Species: Homo sapiens
Database: Harmonizome dataset LINCS L1000 CMAP CRISPR Knockout Consensus Signatures
Description: hyperpolarization activated cyclic nucleotide gated potassium channel 2. Hyperpolarization-activated cation channels of the HCN gene family, such as HCN2, contribute to spontaneous rhythmic activity in both heart and brain.[supplied by OMIM, Jul 2010] (NCBI Entrez Gene Database, 610)
Link: https://ncbi.nlm.nih.gov/gene/610
Set type: gene perturbation
Association: gene-gene associations by differential expression of gene A following perturbation of gene B
Measurement: gene expression by L1000 assay

Increased expression (249):
S100A9, LTF, S100A8, COG7, GABRP, LCN2, S100A7, TNNT1, AOC1, BAMBI, ALOX5AP, CXCL8, FXYD3, EMX2, CD59, FABP7, RGS4, MAL, CREB3L1, TMEM14A, KRT15, PADI2, LYN, HSPB1, MYBPC1,
BCL2A1, CST7, CLDN8, MAFF, PITX3, SLPI, TUBB2A, SCGB2A1, ZIC1, TIMM22, PLAUR, CHP1, TNNC1, AK4, ADM, ABLIM1, NEBL, HPGD, LITAF, PI3, FGFR4, FZD1, CHI3L1, TCL1A, RASGRP1,
KRT13, AKR1B10, TPM4, SRPX2, LGMN, IFITM3, CEMIP, PRKCQ, PHYH, CRYAB, TMEM158, TRIB2, CXCL12, BIN1, ANXA1, RGS10, KRT5, FOXG1, ZNF277, F12, BBOX1, CLDN7, SERPINB2, ATP6V1D, GYPC,
BLVRB, SMAGP, CTSD, TRIM16, S100P, ARL4C, NR1H2, CDK14, TRIP6, HSPA2, RUBCNL, NRCAM, LSM1, CAPNS1, GALNT1, S100A14, CYP1B1, MMP9, CLDN3, CD9, GPM6B, LEFTY1, MB, C1orf54, CD177,
ISG20, VLDLR, KRT23, ANXA2P2, DCUN1D4, FCN1, ETHE1, DIPK1A, LYRM4, HTRA1, LRRN3, PRMT1, POLR2I, SLC2A5, DOK5, SLC4A4, CAPG, CLIC3, CLTB, FAM162A, CA12, ALDH3A1, TARBP1, CAMK2N1, NDUFA3,
FAM171A1, MME, SLN, EMP1, COX7A2L, B3GNT2, FOS, EYA2, CSTA, DNAJC7, SLC5A6, CAPN3, HSD11B2, GPI, AK1, ACTA1, IFITM2, OPTN, ANXA6, THBS1, FABP5, HACD1, CHI3L2, DENND2B, MMP12,
CFDP1, KRT6A, IL2RG, STK38L, IL32, CAPN9, KYNU, BAX, SPDEF, SPRR3, LCK, GPR65, CD48, SNCA, QRSL1, COPS7A, TNFAIP3, EDN1, GRIA2, XIC, FGF1, MCTP1, NAMPT, GPRC5A, BDH2,
ARPC5, TRIM29, CALB1, ELF3, NDRG2, OLFML3, RCAN1, PNMA2, IKBKE, KLK6, FGF9, ACOT13, MYL12A, INHBA, LZTS3, VAV3, SLC2A3, ADORA2B, ARPP21, GDI2, ATP5F1C, ENO2, TRMT2B, SIX3, RRAS,
CRABP2, AQP3, ACTN2, PENK, IFITM1, ITFG1, MMP8, LRRC17, IGFBP2, NQO1, PPBP, H2AC25, PHACTR1, EEIG1, AZGP1, CNTN1, PPID, DDX11, TRAPPC6A, RALA, COX6B1, GSTA4, CCL5, ADAMTS5, MUC5AC,
H2AC6, GPR183, MSRB2, EFEMP1, ZMAT3, NPC2, GFPT2, TNFRSF12A, MYB, PDGFRA, TRAF3IP2, SLC2A10, LY96, P4HA1, RAB27A, TPBG, CORO1A, ANKRD13C-DT, ATP5MJ, SH3BGR, S100A12, SATB2, FBLN5, HDDC2

Decreased expression (250):
ARHGAP29, TXLNA, CPE, ADIRF, RGS5, NBPF10, DNAJA3, VWF, ADGRF5, SLC38A1, RPS4Y1, AQP1, APOLD1, PNN, COL15A1, HHEX, SKIC2, HOXD1, FBXO21, PDGFC, NFIB, NOTCH2NLA, FAM13A, ACKR1, CXCL14,
CPB1, CXCL9, IRAK1, ZBTB18, BST2, LSM5, MAOA, HMGN3, SLC30A1, TACC3, CPT1A, ACAT2, IRS1, DCLK1, GNG11, DOCK9, ARHGEF40, DEGS1, ZMIZ1, ARNT2, NAV2, CFD, AGR2, CD93, SEPTIN2,
HSPA1A, SNX13, MX1, MAP7, SLC20A1, ZBTB16, INPP5A, CCL19, CEBPA, CD40, CHN1, ID1, NPTX2, INSR, CCNL2, MYH11, MET, SLCO3A1, HOXC6, PLAAT3, SC5D, KIF14, LY6E, USP22, L1CAM,
RIN2, GOLGA8A, RFX5, ADGRG2, KIF18B, PHF10, TMSB15A, PRRC2C, OAS3, FUBP1, REEP1, PAN2, TENT5A, FN1, MYO1D, LAMA5, CXCR4, CCND1, ABHD3, SLBP, NSD2, TENT4A, PRDX2, REC8, SLC24A3,
HNRNPA3, EIF3B, EPS8, HMGCS1, RERE, PPP3CA, HELLS, SLC29A1, NCK2, TNFRSF10B, ACD, TNS1, HNRNPDL, ITIH5, SFTPB, LMO3, PDE10A, ZBTB20, TFPI2, CRISPLD2, HNRNPM, CLDN1, DUSP7, INTS1, NCAPG,
RNF4, RASA4, GABRE, CHKA, G0S2, PTPN3, CAV1, PHKA2, PRKCZ, ADO, APLP2, TIMP3, NKTR, GPX3, AOC3, KANK2, OGT, KPNB1, PTPN13, FBLN2, ELAC2, RAP1GAP2, ERBB3, PRPF3, STIP1,
ETS2, FAM193A, BRD4, PIK3C2B, DPYSL3, ELK3, KCNK3, SLCO4A1, GNAI1, ZBED5, FGFR1, ARG2, FBXO5, EIF4G1, DNMT1, TNS3, RAPGEF5, EXOSC10, NEAT1, ESYT1, SPINK1, GNA11, HAUS3, MMP2, MTF2,
LPCAT1, CROCCP2, ANKS1A, CTNNAL1, PLXND1, EDRF1, TBL1X, FABP4, HNRNPA2B1, RBM26, PAFAH1B1, DGKD, MAEA, ATP5ME, KIF23, ITPR3, SNRNP200, IL13RA2, MAOB, CELF1, GTSE1, MAN2A1, AKAP17A, TMX4, AOPEP,
TBX3, HNRNPA1, ZNF512B, RNF128, WWC3, CPS1, PLXNB2, GSTM3, CAV2, NDNF, PLA1A, AHR, NBEA, SCGN, DKFZP586I1420, RBPMS, IFI6, CLDN5, NOTCH2, SLIT2, XPO6, TAP1, DDX3X, FASN, PAEP,
SMARCC2, C4BPA, CCL21, BCAP31, LGR4, TRIM14, KDR, CHD4, SARAF, APOD, ADCY9, MXRA5, MGP, HNRNPR, PYGL, SEMA6A, ISG15, NUP43, NMNAT2, CDK5RAP3, HIC2, ADGRG6, UBR4, ENPP1, PCP4
